Organism: Homo sapiens
Source: Harmonizome dataset Carcinogenome Chemical Perturbation Carcinogenicity Signatures
Set type: small molecule perturbation
Association: gene-small molecule perturbation associations by differential expression of gene following small molecule perturbation
Measurement: gene expression by L1000 assay

Increased expression (8):
- DNAJB2 (DnaJ heat shock protein family (Hsp40) member B2)
- P4HTM (prolyl 4-hydroxylase, transmembrane)
- SPAG4 (sperm associated antigen 4)
- PRKCQ (protein kinase C theta)
- WIF1 (Wnt inhibitory factor 1)
- MYLK (myosin light chain kinase)
- AMDHD2 (amidohydrolase domain containing 2)
- C2CD2 (C2 calcium dependent domain containing 2)

Decreased expression (4):
NLRP4, ABCB6, S100P, CIAPIN1

Gene list: CRCGN015_HEPG2_48H:M11
methylhydrazine sulfate 33.6 um perturbation at 48 h in HEPG2 (Carcinogenome)
